Gene list: Cisplatin-2 mg/kg in Saline-Rat-Liver-5d
Species: Rattus norvegicus
Database: Enrichr library DrugMatrix
Set type: genes differentially expressed in rat or human cells and tissues after a compound
Resource: https://ntp.niehs.nih.gov/drugmatrix/

Up-regulated or higher (306):
Abcb11, Acaa1b, Acaa2, Acsl4, Acsm2, Adamtsl4, Afg3l2, Auh, Agxt2, Ahcy, Akap4, Akr1c14, Akr1d1, Akr7a3, Alb, Aox1, Apcs, Apoa2, Apoa5, Apoc1, As3mt, Asgr1, Asgr2, Asxl1, Tat,
Atp1b1, Atp5mc2, Atp5mf, Atp6v0b, Atp6v1f, Banf1, Bcas2, Bri3, Btf3, C1qbp, C1qc, C2, C4bpb, C5h1orf210, C5h1orf50, Ca5a, Capn15, Ccl22, Ccl5, Ccl6, Ccng1, Cd74, Cdkn1a, Cept1, CES5,
Cfap20, Cfi, Churc1, Cisd1, Clpx, Clu, Commd5, Cops4, Cox7a2l, Cp, Cpb2, Cpt1a, Csnk1d, Cstb, Cth, Ctla2a, Ctsl, Ctss, Cxcl9, Cyb5a, Cycs, Cyp2c6, Cyp2e1, Cyp3a18, Cyp3a23-3a1,
Cyp7a1, Dapk1, Dcxr, Decr1, Dennd5a, Dhtkd1, Dnpep, Dram2, Dstn, Ei24, Eif3h, Emc3, Enc1, Epcam, Ephx1, Ephx2, Etf1, Faap24, Farsb, Fcf1, Fh, Fmo3, Fmo5, Ftcd, G3bp2,
Gadd45gip1, Gchfr, Glod5, Glyatl2, Gnmt, Golga7, Grpel1, Gsr, Gsta2, Gstm1, Gsta3, Gstt3, Guk1, Hacd2, Hacl1, Hadh, Hadhb, Havcr1, Herpud1, Hnrnpf, Hnrnpk, Hoga1, Hp, HSD3B, Icam1, Igfbp2,
Il6st, Inmt, Insig2, Itih3, Itih4, Ivns1abp, Jade1, Jkamp, Katnbl1, Kcna2, Klf15, Pnp, Klkb1, Lage3, Lamtor2, Lgals8, Lias, LOC679725, LOC690768, Lrp11, Lsm5, Lurap1l, Macrod1, Marchf6, Mat2b,
Mbl1, Mcee, Mgmt, Mgst1, Micos10, Mogs, Mrpl43, Mrpl53, Mrps25, Mrps33, Mrps35, Mrps5, Mtss1, Ndufb11, Ndufb7, Ndufs2, Ndufs7, Nit2, Nlgn2, Nob1, Npc2, Nqo1, Nr0b2, Nr1h4, Nr1i2,
Nrbp2, Nudt4, Pabir1, Pacc1, Papolb, Pbld1, Pcbp1, Pemt, Pfdn5, Phb2, Pigr, Pkdcc, Plaat3, Plac8, Plpbp, Pnpla2, Pold4, Polg2, Pon1, Popdc2, Ppcs, Ppp2r5e, Ppp3r1, Ppp4r3a, Prdx1,
Prelid1, Prps1, Psma1, Psma6, Psmb10, Psmd9, Psme1, Psme2, Rab29, Rab5if, Rbis, Rbp1, Reep6, Retreg1, RGD1561181, RGD1563521, RGD1564906, Rida, Rmi1, Rmnd1, Rnase4, Rnf139, Rnf5, Rnps1, Rpl10,
Rpl23, Rpl39, Rps19, Rps20, Rps6, Rsl1d1, RT1-Da, RT1-DMb, Sccpdh, Scn4a, Sdcbp, Sdf2l1, Sdf4, Sdhb, Sdhd, Selenbp1, Selenof, Selenow, Sephs2, Serpina10, Serpina3c, Serpina7, Serpind1, Slc10a1, Slc2a2,
Slc37a4, Slc40a1, Slc6a13, Slpi, Snrnp25, Snrpel1, Snx5, Sod1, Sod2, Spon2, Spp2, Ssna1, Stap2, Stat3, Stbd1, Stradb, Sub1, Suclg1, Sulf2, Sult2a1, Tarbp2, Timm13, Timm23, Tm4sf4, Tmed10,
Tmem11, Tmem14c, Tmem176a, Tmem183a, Tmem205, Tmem256, Tmt1a, Trappc13, Trappc6a, Tsku, Txn1, Txnip, Tyrobp, Uba2, Ube2v2, Ugdh, UGT1A6, Ugt2b15, Upb1, Use1, Vdac2, Vdac3, Vegfa, Vmp1, Vps29,
Wdr12, Xylb, Zfand6, Zfp354a, Zfp598

Down-regulated or lower (294):
Pecr, Ppp2cb, Rpl29, Echdc2, Glul, Ece1, Crem, Mgat3, Scarb1, Sigmar1, Slc19a2, Apoe, Stmn1, Aldh6a1, Adi1, Ubqln1, Gamt, Lcat, Cyp2c22, Psmd2, Hspa5, Nsdhl, Stat2, Mgat4b, Csad,
Ppa1, Slc22a7, Tsc22d1, Fasn, Map2k5, Plbd2, Cdc50a, Fabp7, Rnf10, Ca3, Ugp2, Ybx1, Slc25a10, Fbxw5, Gbe1, LOC100125365, Retsat, Id3, Trap1, Canx, Lman1, Ccdc126, Serpina3m, Ppif, Fads2,
Sc5d, Cyp2a2, Dcaf4, Isca2, Fos, Fabp1, Fgb, Cxxc5, Gc, Gne, P4hb, Agt, Cops9, Ehhadh, Serping1, Mif, Slc22a1, Azgp1, Shmt2, Plpp3, Prph, Ube2l6, Gucy1b2, Nfib, Btg2,
Mvk, Alad, Atp5mc1, RGD1565157, Mpp1, Acss2, Nit1, Acta2, Osgin1, Cpq, Rps11, Gclm, Rnls, Fetub, Mvd, C10h5orf15, Vtn, Napa, Furin, Rbm8a, C3, Eci3, Enpp3, C18h18orf32, Copb2,
Pts, Rdh16, Dhrs3, Rpl6, Cyp2f4, Sumo3, Csrp1, Mrps16, Npm1, Selenop, Arhgef19, Hmgcs1, Fth1, Atf3, Ndufb8, Tmed7, Aldh3a2, Smim14, Pck1, Tmem150a, Acadl, Gk, Dgat2, Lipc, Cd302,
Cbs, Sptbn1, Lrpap1, Uso1, Lamp1, Pah, Cdh1, Hand1, Tmpo, Sert1, Sdc2, Gckr, Avpr1a, Cyp1a2, Mrpl15, Hrg, Ninj1, Abhd2, Cd1d1, Kat2b, C4bpa, Cox7b, Fam120a, Pfkfb1, R3hdm2,
Acly, Aadat, Cdh17, Etfb, Rps17, Apoa1, Hmga2, Slc22a18, Ldhal1, Wbp1l, Rps3a, Nptxr, Rab38, Notch2, Nrep, Zfp36l1, Col18a1, Adtrp, Tmed9, St3gal6, Nr1h3, Ubr7, Otc, Urah, Grhpr,
Amfr, Tst, Psmb3, Cdo1, G0s2, RGD1565889, Ctsc, Pdia4, Slc46a1, Ssr3, Abcc6, Slc16a1, Prdx4, Nipsnap1, Psmc5, Htra1, Prpsap2, Mtarc2, Mocs1, Tspan12, Serpina3n, Rnasek, Pttg1ip, Amacr, Cela1,
Bach1, Acsl1, Ldha, Ltbp4, Hhex, Arap1, Lrp1, Bkgd, Kdelr2, Hmgn1, Lhpp, Acp2, Fads1, Stac3, Nlrp6, Oaf, Adipor2, Eef1b2, Alas2, Slc25a25, Swi5, Hsd3b7, Cox5a, Dpp4, Depp1,
Msmo1, Cxcl12, Hao2, Tacr1, Pgk1, Ivd, Pdia3, Gys2, Papss2, Rpl10a, Prkd3, Slc25a30, G6pc1, Atp5po, Clp1, Sult1a1, Spcs3, Dab2ip, Tmbim6, Gjb1, Sparc, Eef2, Pccb, Adra2b, Pgap6,
Ier2, Hibadh, Pmvk, Cdip1, Smpd1, Serp1, Fcna, Tspan31, Bmp1, Rab11a, Fbp1, Ndufa3, Tram1, Cideb, Snw1, Tmem126a, Rpl32, Cyp2c11, Comt, Immt, Cavin3, Vkorc1, Rarres2, Egfr, Nt5e,
Plg, Pitpnb, Pnrc1, Id2, Helz2, Mpc1, Pxmp2, Dus1l, Ddc, Cyp4f6, Khk, Acads, Tollip, Tmem97, LOC120101643, Lamp2, Rps10, Hsd17b6, Acyp1
